Prestwick-691
Homo sapiens, DSigDB

Evidence: expression signature from Connectivity Map microarrays

Down in PC3 cells (7):
- HMOX1 (heme oxygenase 1)
- RAD23B (RAD23 nucleotide excision repair protein B)
- HIRA (histone cell cycle regulator)
- AP1S1 (adaptor related protein complex 1 subunit sigma 1)
- PPP3R1 (protein phosphatase 3 regulatory subunit B, alpha)
- RCC1 (regulator of chromosome condensation 1)
- PIP5K1A (phosphatidylinositol-4-phosphate 5-kinase type 1 alpha)

Up in PC3 cells (1):
- APP (amyloid beta precursor protein)
